# ITM2C

Organism: Homo sapiens
Source: Harmonizome dataset LINCS L1000 CMAP CRISPR Knockout Consensus Signatures
Set type: gene perturbation
Association: gene-gene associations by differential expression of gene A following perturbation of gene B
Measurement: gene expression by L1000 assay

integral membrane protein 2C.  (NCBI Entrez Gene Database, 81618)

Increased expression (249):
FGFR3, DNAJA3, TMSB15A, TBL1XR1, CHKB, CST3, JCHAIN, ID1, ITGAE, FASN, ABCC4, HBB, AKAP7, TXNDC9, RPS4Y1, NRGN, INSIG1, SIRT3, ZBTB18, APOBEC3B, CPB1, MAP7, NMU, CPA3, SLC37A4,
ISYNA1, SRC, CPOX, POLE2, PRKAR2B, CD40, DLK1, HCRT, DHCR7, ACTB, LBR, SYNGR3, BAD, PBX1, MAD2L1, TSPAN4, NDN, PRDX2, MANSC1, SLC3A1, NTS, LY6E, PAK1, IL13RA2, ACE2,
FADS1, ARNT2, COMMD8, NUSAP1, LAPTM4B, KIF20A, DCK, OLFM4, IDO1, ELOVL6, HOXC6, COL4A3, TFPI, IMPA2, SLC15A2, CBR4, ACSM3, THYN1, HIC2, H1-10, LGALS1, SKP2, GATM, MEX3D, LY75,
TMEM165, OIP5, CDKN1C, HADHA, RACGAP1, CDC42EP3, DMBT1, EFHC2, TPSAB1, TMPO, CBX3, THAP12, LMNB1, FSTL1, GAPDH, EREG, RMI1, RAB38, GNA11, ORC1, FOXM1, PDGFC, ADGRG6, CIT, RNASE1,
ENPP2, CHN1, TK1, LSM5, COL4A5, RAPSN, GSTM3, IFITM1, VBP1, APLP2, EIF1AY, MED28, CCP110, G3BP2, SRP9, CCNA2, JPT2, CTSH, SQLE, PLAGL2, PRIM1, NETO2, PRPF4, CDC20, SSX2IP,
CA2, PRC1, FAM13A, HMGB3, E2F8, INPP5A, CD302, FAM149A, RANBP1, UFL1, ASF1A, THAP9-AS1, PTPN13, MCM2, NID1, COL1A2, SPAG16, HAT1, APOBEC3G, RPS6KA5, GNAS, TCEAL9, PLAGL1, PCLO, PTK7,
SAXO6, SKIC8, TIA1, SMC2, FCER1A, LGALS2, PROM1, AURKA, CDS1, METTL5, SPINK1, SELENOP, CERK, AKR7A2, LANCL1, NIPSNAP2, SLC44A4, NEIL3, RPN2, FKBP1B, SLC6A8, GULP1, SLC22A4, SCD, GNG10,
SERHL2, HLTF, FBXO3, ATF1, RXRA, RPA3, TLE4, APOB, FGFR2, CHN2, COQ2, BIRC5, FABP6, ATRAID, PPA2, NEMP1, FBXO5, TMEM106B, TSPYL5, OGFOD3, CLC, HNRNPA3, POLD3, PHKA2, TIMELESS,
CEACAM6, MAGEA3, SPARC, SNRPB, KCNS3, PPM1H, ANO10, RPS5, COL3A1, SREBF1, AQP1, PHF20, TBX3, COX7B, PAQR3, NINJ2, MOK, CDC7, CNOT8, PPP2R3C, KLHL23, KCNK3, TOB1, TOX3, P4HB,
PENK, ANXA5, VCAM1, SERPINI1, CKS1B, GINS1, HELLS, ACTL6A, DPYSL3, PLA1A, SI, GCHFR, ENO1, CDCA4, NUP160, LPAR1, PLA2G1B, ELF2, PTP4A3, RBM3, NPY, GANAB, EEF1A2, MMRN1

Decreased expression (250):
ATP6V1D, ZMAT3, NRCAM, CRYAB, ASS1, IFI27, TFF1, KLK10, IER5, KLF6, CLTB, H2BC5, AKAP12, TARBP1, HTRA1, GPRC5A, CXCL8, RELB, EMP1, MVP, SEMA3B, ABCG2, RRAGD, ANXA1, DSP,
FCGBP, SERPINB1, HSPA1A, ALOX5AP, KLK11, ABLIM1, BMP4, CXCL5, SLC1A1, SFRP4, H2AC6, LCN2, BCL3, CSRP2, JMJD6, MAFF, DHRS2, PIEZO2, NRN1, SERPINB8, CDKN1A, CCL20, ZNF91, NEDD9, NEBL,
NPIPB3, CA12, BCL2A1, NID2, KLF9, IKZF1, GFPT2, ABHD4, HMOX1, INHBA, TNIP1, CTSD, ZFP36, IL1B, ATF3, BHLHE41, IFRD2, OPHN1, LGALS3BP, VSIG4, CST1, PPP1R15A, BAG1, AHNAK2, S100A11,
IL1RN, KANK1, MX1, LGALS4, LXN, MAL, KRT81, DAAM1, FAM107A, SRPX2, DNAJB2, DDX11, OPN3, COL11A1, CD14, CD53, ETHE1, ZNF706, DNAJC2, SERPINA3, CEMIP, MFSD1, RHOH, COG7, RND3,
MT1X, SLC1A3, LIF, XIC, ZDHHC6, CD55, ELL2, FHL2, CDV3, PHLDA2, EHD3, POLDIP2, TIMP4, TEX10, TPM4, MFAP5, SLPI, HEATR1, CX3CR1, MCOLN1, HBEGF, SLC7A11, RPS27L, RTCA, RFTN1,
RAB11FIP1, IFRD1, LAMB3, PMP2, TIMM22, KLK6, H1-2, GPM6B, EPS8L3, PTPRE, PI3, EIF6, TAOK3, EIF5, KCNK12, ITGAM, STC2, OLFML2A, IRF9, SLC6A14, FOXD1, H2BC12, GADD45A, EPHA2, TNFRSF21,
SRPX, SPRY2, ZIC1, ITGB4, WDR7, SERPINA5, BMP2, SLC35D1, SGCE, KRT15, CHAC1, RGS4, THBS2, NOL3, ATP1B2, ELOVL2, FOSL2, PEG10, PNMA2, NVL, VTI1B, C5AR1, SATB2, STK10, CORO1A,
HSPA6, ARHGEF6, HLA-DQA1, HSPA2, PLK3, SMYD2, PALLD, KIAA0040, LHFPL2, MBD2, CHST15, ITM2C, FABP5, NR3C1, PPFIBP1, AKAP9, BMP7, TRIM29, COBL, MICAL1, PMAIP1, LAT2, MMP19, ARHGAP25, LPP,
UPP1, OPTN, TREM2, AHSA1, GPX2, PTK2B, TGFBR2, AKR1B10, JUN, ANGPTL4, SLC39A8, MPPED2, TP53I3, VSNL1, S100A10, F2RL1, COPS7A, DMTF1, S100A9, TUBB2B, GLA, TTC9, CELF2, GRB2, CDC42SE1,
TSPAN8, HOMER1, ABCC3, PRSS23, ISG20, TREM1, MBL2, HSP90AA1, PLP1, MPDZ, PSMD4, MAST4, NOTCH2NLA, LRRC32, SORBS1, EPYC, KRT23, C3, TCN1, TRAPPC6A, RNASET2, MYOF, FMO2, RCAN1, PLAUR

Link: https://ncbi.nlm.nih.gov/gene/81618
